TMED8
Homo sapiens, CM4AI KOLF21J CRISPRi Gene Perturbation Atlas, Harmonizome

Up-regulated genes (234):
A1CF ACRBP ACSBG2 ADAMTS17 ADGRD1 ADGRL2 AHCYL2 AHI1 ALG10B AP5Z1 ASB17 ATG3 BIN1 C19orf38 C1orf146 C3orf80 C9orf152 C9orf50 CALML5 CAPS2 CBFA2T3 CCDC138 CCDC183 CCN5 CD48
CDCP2 CDH17 CFAP299 CFAP73 CHL1 CHST5 CIMAP1B COG3 COL19A1 CRYGN CTF1 CXCR4 CXCR6 DENND10 DHFR2 DLK2 DLL3 DRC1 DSPP ESAM ESR1 EXOC3L1 FAM151A FAM209B FAM221B
FBXL8 FERMT1 FGF20 FLT1 FMNL1 FNDC11 FNDC9 FOLR1 FSCN3 FSIP2 GBP6 GC GGTA1 GLB1L GLI2 GLRA2 GPM6A GPR149 GPR26 GPR78 GPR85 GPT GSS GUCY1A1 HAS1
HCK HES4 HNF1B HSPA1L IL2RB IRF5 IZUMO1 KCNV1 KIF13B KLF1 KRT222 KRT3 LAIR1 LAMA4 LBHD1 LCT LDLRAD2 LGALS4 LGALS9 LILRB3 LIMD2 LOC124903233 LRRC15 LRRC19 LY86
MAFA MAGEA4 MDGA1 MEIOSIN MEIS1 MFHAS1 MFSD8 MGAM2 MISP MKRN3 MMRN2 MORN5 MOS MOSPD2 MPIG6B MRO MS4A4A MSANTD4 MTM1 MYPN MZB1 MZT2A NACA2 NKTR NLRP14
NPAP1 NR2F2 NUTM2A NUTM2D NXPE1 OGT OR51B5 OR52N1 OSR2 P2RY13 P2RY6 PAGE4 PALM PASD1 PCDHAC1 PCDHB9 PCSK1 PDCD1LG2 PDE1B PDE6G PGK2 PITX2 PLXNA1 PRTN3 PSPC1
RAB40AL RAB44 RASL11A RBBP8NL RBM44 RCVRN RGL1 RGS6 RP9 RSPH10B RXFP2 SAC3D1 SAMD11 SCN10A SCNN1D SCNN1G SEL1L2 SELENOK SEPTIN14 SERF1B SERPINE1 SIGLEC1 SIGLEC10 SIGLECL1 SIX2
SLC17A3 SLC18A2 SLC22A11 SLC26A1 SLC28A2 SLC30A2 SLC35G5 SLC39A4 SLC45A2 SMPD1 SMR3B SPATA31C1 SPMIP10 SRL SSR3 STYXL2 SWSAP1 TBATA TBXT TCEA3 TCF23 TEKTIP1 TLE6 TMA7B TMEM176A
TMEM196 TMEM204 TMEM225B TMEM255A TMEM86B TMIE TMPO TMPRSS11D TMPRSS12 TMPRSS3 TRAPPC3L TRIM47 TRPM2 TSGA10IP UTS2B VCX3A VN1R1 VSX2 WDHD1 WFDC11 WNT8B XAF1 XK XKR3 ZC3H12C
ZNF10 ZNF165 ZNF285 ZNF396 ZNF404 ZNF524 ZNF723 ZNF835 ZSCAN1
